Organism: Homo sapiens
Source: DSigDB
Evidence: expression signature from Connectivity Map microarrays

Down in HL60 cells (1):
- SLC16A3 (solute carrier family 16 member 3)

Down in MCF7 cells (5):
- BAMBI (BMP and activin membrane bound inhibitor)
- NPY1R (neuropeptide Y receptor Y1)
- E2F8 (E2F transcription factor 8)
- DKK1 (dickkopf Wnt signaling pathway inhibitor 1)
- HNRNPL (heterogeneous nuclear ribonucleoprotein L)

Up in MCF7 cells (6):
- CHAC1 (ChaC glutathione specific gamma-glutamylcyclotransferase 1)
- DDIT4 (DNA damage inducible transcript 4)
- GDF15 (growth differentiation factor 15)
- SLC7A11 (solute carrier family 7 member 11)
- VEGFA (vascular endothelial growth factor A)
- ZNF652 (zinc finger protein 652)

Compound: pentamidine
